# CBX3

Organism: Homo sapiens
Source: Harmonizome dataset LINCS L1000 CMAP CRISPR Knockout Consensus Signatures
Set type: gene perturbation
Association: gene-gene associations by differential expression of gene A following perturbation of gene B
Measurement: gene expression by L1000 assay

chromobox homolog 3. At the nuclear envelope, the nuclear lamina and heterochromatin are adjacent to the inner nuclear membrane. The protein encoded by this gene binds DNA and is a component of heterochromatin. This protein also can bind lamin B receptor, an integral membrane protein found in the inner nuclear membrane. The dual binding functions of the encoded protein may explain the association of heterochromatin with the inner nuclear membrane. This protein binds histone H3 tails methylated at Lys-9 sites. This protein is also recruited to sites of ultraviolet-induced DNA damage and double-strand breaks. Two transcript variants encoding the same protein but differing in the 5' UTR, have been found for this gene.[provided by RefSeq, Mar 2011] (NCBI Entrez Gene Database, 11335)

Increased expression (249):
STXBP2, MAGEA3, SIRT3, ASS1, JCHAIN, RELB, MAMLD1, IKBKE, LGALS3BP, CXCL10, CXCL13, L1CAM, ABCC1, MT1X, MAGEA12, FXYD5, GBP2, CHAC1, WARS1, AIM2, NLRP2, SLC12A2, NVL, SLC6A8, SLC2A1,
CHKB, PRSS21, IL32, MBOAT7, HS2ST1, IL2RG, MT1G, PACSIN2, ZNF395, LCP1, SPP1, PLEKHM1, AMIGO2, OSBPL10, DNAJB2, CD55, MIA, TGFB1, COL6A1, FOXO1, MICAL2, LAPTM4B, TSC22D1, ARNT2, PRR15L,
SLC26A2, PEG10, NELL2, NUDT9, MT2A, CD40, KCNN4, CHPT1, CDH17, ADM, SLC18A1, BSG, ITGA3, SLC16A1, AVPI1, ASNS, DNAJA3, PRAME, KRT14, DSP, BTG3, COL9A2, APOD, TPP1, GNAS,
SSX1, NEDD9, PIK3CD, COCH, KRT5, NXN, BMP4, GPRC5A, SIK1, KRT17, ROBO1, ATP1B3, TNFSF10, NOTCH1, COG7, SLC7A7, MINK1, OSBPL2, MOXD1, MAGEA1, EGR1, WDR7, CCN3, ABCC5, SLCO4A1,
PER1, ANKRD28, ID3, DCT, KLK1, GJA1, TUBB2B, LUM, GPX2, CADM1, MPP1, PPP3CA, ATP6AP1, TUBB2A, TUT7, IRS2, ODC1, CA12, PLXNA1, UBB, FABP5, HSPH1, COL7A1, PIEZO2, ARHGAP15,
COL9A3, IL10RA, PLIN2, WFDC1, SUSD4, SEMA3C, PARN, ATP6V0C, TNFRSF10B, LHFPL2, MMP12, CEACAM7, H2AC6, PAN2, VIPR1, CTSC, CTSA, FEZ1, PKD1P1, CD74, PMEL, CD70, HSPB1, SOX10, H2BC5,
PIEZO1, PYGB, AKR1B10, CCR7, MNT, CPA4, C1QA, AHNAK2, EPB41L4B, GSPT1, CFTR, PMP22, OASL, HK2, IGSF3, ATF3, PSMF1, LEF1, RHBDF1, RPS27L, TRIB3, KRT1, LAMB3, JAG1, SYNM,
IFITM1, GPM6B, PRELP, ADAMDEC1, DNMBP, ABCA1, FN1, CD4, GABRE, CREB3L2, KRT81, CXADR, MEST, PARP4, PDE4A, IFIT3, PPFIBP2, H2BC12, UXT, MT1H, SLC26A3, ETHE1, DHRS11, ZNF331, SYNPO,
MPHOSPH8, ARG2, TREM1, GCNT3, MT1HL1, CD9, MAGEA4, TENT4A, STAB1, TMBIM1, CDA, INHBB, TIMCC, HDC, LRRN3, ELMO1, NPIPA1, CHST3, CCNI, ZFYVE26, CDK5RAP3, ATP9A, MCOLN1, RTL8C, SRD5A1,
CIDEC, GMIP, CX3CL1, PDE8B, HPGD, CAMK2N1, TPD52, EIF5B, GLS, POU2AF1, UQCRH, MMP2, SEC31A, OPTN, CD3E, LSP1, ITK, TFRC, LRRC8D, CXCL9, PARP12, MZB1, PLCXD1, LARGE1

Decreased expression (250):
MAP7, PDZK1, BEX1, SPRED2, ASRGL1, GET1, HOPX, CLEC11A, CDC20, FIS1, FGFR3, GLUL, ARID4A, RGS5, PROM1, PDLIM3, SLC4A4, TNFAIP6, GPX3, LEPR, CEP15, KRT19, DACH1, CASP2, GATM,
E2F2, CPVL, CTSK, KCNE4, SCGB2A1, HNMT, TFF3, LMO2, ASCL1, TPPP3, ID4, DNALI1, HBB, CXCL12, KCNJ16, FAM149A, GRAMD1C, HS3ST1, SPA17, NT5E, HOXC6, CDS1, CFH, ABCB1, S100A9,
HMGCS1, COPS7A, CD302, S100A8, ALDH1A2, NME5, TSPYL5, FCER1A, FHL1, TBC1D9, AZGP1, ZBTB18, TMEM176B, ENPEP, RAB25, FABP7, LRP2, SDC2, LAMP5, FGL2, MFAP5, CDC25B, CST3, ESRP1, VCAN,
PDGFRL, GTPBP8, LYN, IDH2, TSPAN12, GUCY1B1, SPARC, SCGB1D2, LCN2, TMEM38B, CYB5A, TFF1, DPYSL2, PER2, SLC6A1, AOX1, NDRG2, ELOVL2, RAMP1, ESR1, DCPH1, ANXA6, PTPN13, SCD, TFPI,
ZDHHC11, HIP1, KRAS, CP, TUBB6, AGT, OLFM1, ENPP2, CYP39A1, SPARCL1, ZSCAN31, GRIA2, CADPS2, MEIS1, ANPEP, IMPA2, RNASE6, SLCO4C1, IRX5, PRKAR2B, GAMT, SLC3A1, NINJ2, TYROBP, RUFY3,
AGTR1, SPINK2, GREB1, SORBS2, ACE2, CSTA, SLC17A3, EHHADH, TEX30, HSBP1, AMD1, RBBP8, ELK3, CLU, TMT1A, PLOD2, CMTM6, EIF5A, UCHL1, SALL1, SNAP25, MLF1, LZTFL1, WFDC2, THY1,
FBXL5, B3GALNT1, NPM3, COXFA4L2, IGFBP6, TSPAN5, TTC39A, NFASC, RNASE1, CDH2, ELP5, PAK1, EMX2, DIO1, LST1, ITIH3, PEG3, ANP32E, MATCAP2, AHR, SLC39A6, CALD1, KCTD3, BBOX1, LDB2,
ADO, GNG11, TXLNA, TOM1L1, CFHR2, LPAR1, GLRB, CILP, CXCL6, MGLL, BRD2, PLK1, BAD, CX3CR1, NUSAP1, CCDC92, GALNT3, SHOX2, ETS2, PLN, FAIM, ITGA4, ALDH8A1, ACAT2, RECK,
HMGB3, NRGN, SELENOP, HMGB2, STK17A, DPYS, MSMO1, SYNJ2, KBTBD11, SERPIND1, STEAP1, NEK4, TRMT112, NUTF2, MMP1, PAH, IMPACT, JMJD1C, TPBG, AKAP7, RPS4Y1, UGT2B28, RYBP, KLHL23, NOVA1,
SERPINA6, CDH11, CEL, PTPRN2, GAS6, FMO1, S100A12, INSIG1, PLSCR4, PTHLH, LY86, CTSZ, ZNF22, LAT2, MYRIP, UGT2B4, UBE2S, EXPH5, MRFAP1L1, ADAM28, SLC15A2, NIP7, FAM107A, MPZL2, MNS1

Link: https://ncbi.nlm.nih.gov/gene/11335
